SCA1_Knock-in_GDS1756_233_mouse_Forebrain tissue - 4 weeks of age
Mus musculus (genes given as human orthologs), Harmonizome dataset GEO Signatures of Differentially Expressed Genes for Gene Perturbations

Study: GDS1756
Link: http://www.ncbi.nlm.nih.gov/geo/query/acc.cgi?acc=GDS1756
Set type: gene perturbation
Association: gene-gene associations by differential expression of gene A following perturbation of gene B
Measurement: gene expression by microarray

Increased expression (310):
POU1F1, SOX14, POP7, MIXL1, SPZ1, TYRP1, PAPOLB, CXCL10, STX19, SCGB3A2, GNG5, DHX8, SULT1C3, SIX5, ANKRD61, S100B, GABRR1, SLC22A25, TIPE1, GPR31, GRPEL2, MYCT1, ACTA2, CYP26A1, CLEC6A,
PLRG1, NPDC1, ALOX15B, CLDN8, MED20, NPR1, TMEM63B, GFI1, CTSA, CREB3L4, AIMP2, TWIST1, TNMD, TXNDC9, APOC4, IL21, SFTPC, HTR2B, TLR1, GHRL, TEX101, SPTAN1, PABPC4, RASSF9, HOXC9,
DMBT1, DDX51, RER1, IFT70A, CASP4, TMPRSS4, ACKR2, NDUFA7, CD207, SSRP1, CCNB3, CYP24A1, EPHA5, MRPS7, OTOG, ADGRF1, GDAP1L1, LPAR3, RNF126, GRIN1, AVPR1B, TLR8, DPT, CNOT1, VIPR2,
BBOX1, SLIRP, TMEM184A, MRPL35, ECPAS, PHLDA1, NUDT6, MYOG, RPA1, AQP2, KANSL1, CCR8, LY6D, WNT16, UBXN11, POU2F2, UTF1, GNA13, PPT2, RAG2, SOX15, PLEKHA1, SCN4A, AGTR2, CD163,
INTS12, DDOST, CLU, SLC25A5, NPAS2, KCNA7, POF1B, TBX4, EPHX1, FLII, VPS13C, MEN1, OBP2B, GBP6, AMBP, ONECUT1, TAL2, HOXA1, DEPDC1, ANKS1A, MAGED2, SAMM50, ZFP42, CXCL6, RARB,
TPSG1, PARVB, IL2, HCLS1, CNOT6L, TMEM140, UBE2L6, MMP13, SLC23A1, GUCA2B, BMP10, SF3B2, TMPRSS5, ZNF593, ADAM22, GCM2, TEC, GTSE1, SULT1B1, SLC26A5, C1QTNF3, PPP1CB, IRX1, IRX3, DDR1,
HMGCR, RAB7A, RARS1, FAM234B, PLSCR1, MYOT, TMCO4, SPEG, GPR63, MESP2, GIMAP7, IL10, IL25, CYP2C9, TMEM54, BCL2L10, MLX, C9, CPXM1, CXCR2, HSPE1, ADGRL4, WFDC2, DNAJB1, NCLN,
WNT2, JAK2, NFKB1, FBXW2, NDUFC2, FOXH1, GLIPR1L2, USP38, REG4, F9, CYP27A1, WDR33, RAB23, AIM2, LIPT1, QSER1, SPOP, ARL3, JPT1, NEFH, TAS2R4, HMG20B, HABP2, RNF208, F8,
SLC4A10, COL4A4, CLDN9, OR4E2, SMU1, SEC16A, IFI30, JPH2, FSHB, TMEM121, TPK1, DQX1, PRXL2C, RPS28, NRARP, RECQL, FRMD5, LGALS2, OR10A4, HSF2, ITIH4, ACOX2, TBCC, GSPT1, GANC,
FPR1, ENTREP3, GJA10, S100A13, CYP1A2, LY75, MINDY1, BCL7A, HOXD10, ADH7, ACO2, LMX1B, SERPINA6, CXCL13, DNM3, MRPS12, CNTNAP2, PADI1, VPS4A, NTSR1, MOGAT1, HOXB7, ELMO3, MRPL10, IL23A,
ANXA9, FOXO4, ALDH8A1, CLTRN, TOX, SIGLEC8, GLP1R, MRTO4, P2RX3, CCR1, DLGAP5, FKBPL, SERPINB2, ALPK2, MCOLN3, RAD23A, IL5, ASB15, TXNDC5, LPAR4, SPCS2, ATP6V0B, MEF2B, APOF, TIMP4,
PLG, ANKRD33, RAB37, PYCR1, MYH11, CRYGB, TMEM120B, NT5C1B, GC, HMGB4, HOXD9, SUCLG2, MRM3, SOX1, PLCZ1, TSTD1, CPNE1, HORMAD1, CHRM4, PLK4, APCDD1, RAB38, PLA2G2D, TTC1, RBPJL,
PLAU, KIF3B, TMEM42, SNCG, BAALC, HSD3B2, VARS1, UQCRB, GEM, MYF5

Decreased expression (172):
ADAM17, ADCY4, AHRR, ALG9, ANGEL2, ANXA2, ANXA7, AP5S1, ARMC1, ATF1, ATP6V1F, ATXN7L3B, B3GNT4, BSDC1, C8A, CA5B, CBR1, CCDC107, CD72, CEPT1, CLCC1, CORO1B, CRABP1, CRYBA4, CYB5R1,
DENND5A, DENR, DHRS3, DKKL1, DLAT, DLX6, DNAJC13, DOCK2, EGR2, EIF4A1, ENDOG, EPB42, ERH, ERI1, ESS2, FECH, FMN2, GAS6, GET4, GIP, GJB6, GOT2, GPATCH1, HARS1, HAUS5,
HIVEP2, HNF1A, HOXB13, HOXD8, HSD11B1, HSD17B1, IFFO1, IL6ST, INO80, IPO4, ITIH3, KCNE4, KCNJ4, KIF20A, KITLG, KMT5C, KRT16, KRTAP3-1, LAMB3, LMO1, LRG1, LRP6, LSR, MAP3K11, MAP3K4,
MARCHF5, MCM6, MCMBP, MIB2, MPG, MPI, MRPS23, MSLN, NAA60, NAGK, NCAPH2, NFE2L3, NFX1, NID2, NR0B1, PACSIN3, PAWR, PCSK7, PELI2, PEX26, PEX5, PEX6, PHYHD1, PIP4K2A, PIP5K1C,
PLA2G5, POGLUT1, POMP, PPM1G, PPOX, PREPL, PRKAG2, PROCR, PSMD4, PTGFR, PTGR1, PTPN23, PTPN4, RAB3B, RALBP1, RASGRF2, RBCK1, RETREG1, RNF115, RNF183, RP1, RPL10A, RPL13A, RPUSD4, RRP9,
RRS1, RYR3, SALL3, SAR1A, SCARB1, SCN11A, SCN1A, SCUBE1, SDCBP2, SERINC1, SFN, SH3RF1, SLC16A7, SLC25A39, SLC27A1, SLC33A2, SLC39A3, SMARCA2, SNAPC3, SRSF1, SSB, STK11IP, SYTL2, TBXAS1, TCEAL9,
TERT, TEX15, TFAP2D, TGIF1, TMEM97, TP53I13, TRH, TTC8, UBE2O, UBE2T, UBXN8, UGGT2, USP9X, UTS2, VDAC1, WASF1, WFDC1, XDH, ZC3H8, ZDHHC5, ZFAND6, ZNF316
